# Imiquimod (maleate)_C32

Organism: Homo sapiens
Source: Harmonizome dataset Tahoe Therapeutics Tahoe 100M Perturbation Atlas
Set type: drug perturbation
Association: gene-drug perturbation associations by differential expression of gene following drug perturbation
Measurement: gene expression by RNA-seq

Imiquimod (maleate) perturbation in C32 cell line (Tahoe Therapeutics)

Increased expression (100):
- NAMPT (nicotinamide phosphoribosyltransferase)
- KMT2C (lysine methyltransferase 2C)
- CD109 (CD109 molecule)
- UBR5 (ubiquitin protein ligase E3 component n-recognin 5)
- COPA (coat protein complex I subunit alpha)
- MKLN1 (muskelin 1)
- TANC2 (tetratricopeptide repeat, ankyrin repeat and coiled-coil containing 2)
- ZNF292 (zinc finger protein 292)
- MAGI2 (membrane associated guanylate kinase, WW and PDZ domain containing 2)
- PHF21A (PHD finger protein 21A)
- RBPJ (recombination signal binding protein for immunoglobulin kappa J region)
- PDIA4 (protein disulfide isomerase family A member 4)
- NUP58 (nucleoporin 58)
- NBAS (NBAS subunit of NRZ tethering complex)
- DST (dystonin)
- MACF1 (microtubule actin crosslinking factor 1)
- PLOD2 (procollagen-lysine,2-oxoglutarate 5-dioxygenase 2)
- FMNL2 (formin like 2)
- HSP90AB1 (heat shock protein 90 alpha family class B member 1)
- IMMP2L (inner mitochondrial membrane peptidase subunit 2)
- TRIM2 (tripartite motif containing 2)
- RYBP (RING1 and YY1 binding protein)
- INPP4B (inositol polyphosphate-4-phosphatase type II B)
- RBFOX2 (RNA binding fox-1 homolog 2)
- ACSL3 (acyl-CoA synthetase long chain family member 3)
- CDC73 (cell division cycle 73)
- FBXO7 (F-box protein 7)
- TMEM178B (transmembrane protein 178B)
- KIRREL1 (kirre like nephrin family adhesion molecule 1)
- PTPRJ (protein tyrosine phosphatase receptor type J)
- CALU (calumenin)
- PAFAH1B1 (platelet activating factor acetylhydrolase 1b regulatory subunit 1)
- RNF24 (ring finger protein 24)
- ABTB2 (ankyrin repeat and BTB domain containing 2)
- GOLGA4 (golgin A4)
- SETD5 (SET domain containing 5)
- KMT2E (lysine methyltransferase 2E (inactive))
- FNDC3B (fibronectin type III domain containing 3B)
- ST3GAL6 (ST3 beta-galactoside alpha-2,3-sialyltransferase 6)
- PAN3 (poly(A) specific ribonuclease subunit PAN3)
- RAD51B (RAD51 paralog B)
- UBE2H (ubiquitin conjugating enzyme E2 H)
- SSBP3 (single stranded DNA binding protein 3)
- NEK7 (NIMA related kinase 7)
- RNF145 (ring finger protein 145)
- PTPN12 (protein tyrosine phosphatase non-receptor type 12)
- MGAT5 (alpha-1,6-mannosylglycoprotein 6-beta-N-acetylglucosaminyltransferase)
- REV3L (REV3 like, DNA directed polymerase zeta catalytic subunit)
- MEF2A (myocyte enhancer factor 2A)
- FAM168A (family with sequence similarity 168 member A)
- CPEB2 (cytoplasmic polyadenylation element binding protein 2)
- GTF2I (general transcription factor IIi)
- MAML3 (mastermind like transcriptional coactivator 3)
- PPP1R12B (protein phosphatase 1 regulatory subunit 12B)
- PPP2R2A (protein phosphatase 2 regulatory subunit Balpha)
- TAF15 (TATA-box binding protein associated factor 15)
- MYO10 (myosin X)
- CADM1 (cell adhesion molecule 1)
- YWHAG (tyrosine 3-monooxygenase/tryptophan 5-monooxygenase activation protein gamma)
- PTK2 (protein tyrosine kinase 2)
- GBE1 (1,4-alpha-glucan branching enzyme 1)
- STOM (stomatin)
- VMP1 (vacuole membrane protein 1)
- FYN (FYN proto-oncogene, Src family tyrosine kinase)
- ZFAND3 (zinc finger AN1-type containing 3)
- AHNAK (AHNAK nucleoprotein)
- C1orf21 (chromosome 1 open reading frame 21)
- FIP1L1 (factor interacting with PAPOLA and CPSF1)
- SOX5 (SRY-box transcription factor 5)
- RPL3 (ribosomal protein L3)
- RAB6A (RAB6A, member RAS oncogene family)
- NFAT5 (nuclear factor of activated T cells 5)
- HILPDA (hypoxia inducible lipid droplet associated)
- CUL3 (cullin 3)
- ITPR1 (inositol 1,4,5-trisphosphate receptor type 1)
- CALD1 (caldesmon 1)
- RAD23B (RAD23 nucleotide excision repair protein B)
- KHDRBS1 (KH RNA binding domain containing, signal transduction associated 1)
- LUC7L2 (LUC7 like 2, pre-mRNA splicing factor)
- FRMD6 (FERM domain containing 6)
- AKAP12 (A-kinase anchoring protein 12)
- MYOF (myoferlin)
- HNRNPA1 (heterogeneous nuclear ribonucleoprotein A1)
- MREG (melanoregulin)
- UBE2E1 (ubiquitin conjugating enzyme E2 E1)
- RHEB (Ras homolog, mTORC1 binding)
- PUM2 (pumilio RNA binding family member 2)
- ELF2 (E74 like ETS transcription factor 2)
- CTBP2 (C-terminal binding protein 2)
- PIAS2 (protein inhibitor of activated STAT 2)
- PGAP1 (post-GPI attachment to proteins inositol deacylase 1)
- HNRNPU (heterogeneous nuclear ribonucleoprotein U)
- RNF150 (ring finger protein 150)
- CTNNA1 (catenin alpha 1)
- RAB1A (RAB1A, member RAS oncogene family)
- SYNE2 (spectrin repeat containing nuclear envelope protein 2)
- DYNC1H1 (dynein cytoplasmic 1 heavy chain 1)
- MXI1 (MAX interactor 1, dimerization protein)
- STARD13 (StAR related lipid transfer domain containing 13)
- PDK3 (pyruvate dehydrogenase kinase 3)

Decreased expression (100):
- GAPDH (glyceraldehyde-3-phosphate dehydrogenase)
- VIM (vimentin)
- IFI16 (interferon gamma inducible protein 16)
- MT2A (metallothionein 2A)
- FN1 (fibronectin 1)
- SERPINE2 (serpin family E member 2)
- TMSB10 (thymosin beta 10)
- TNNC1 (troponin C1, slow skeletal and cardiac type)
- LOC112694756 (uncharaterized LOC112694756)
- RPLP1 (ribosomal protein lateral stalk subunit P1)
- MDGA2 (MAM domain containing glycosylphosphatidylinositol anchor 2)
- IGFBP3 (insulin like growth factor binding protein 3)
- OSMR (oncostatin M receptor)
- EGR1 (early growth response 1)
- IER3 (immediate early response 3)
- HLA-B (major histocompatibility complex, class I, B)
- NAV2 (neuron navigator 2)
- VGF (VGF nerve growth factor inducible)
- ACTG1 (actin gamma 1)
- PABPC1 (poly(A) binding protein cytoplasmic 1)
- MRPS6 (mitochondrial ribosomal protein S6)
- CENPF (centromere protein F)
- RPL35A (ribosomal protein L35a)
- EEF2 (eukaryotic translation elongation factor 2)
- MT1X (metallothionein 1X)
- RPL37A (ribosomal protein L37a)
- S100A6 (S100 calcium binding protein A6)
- GPC6 (glypican 6)
- NCOA7 (nuclear receptor coactivator 7)
- RPS8 (ribosomal protein S8)
- LOC102724023 (glutamine amidotransferase class 1 domain containing 3B)
- SLC5A3 (solute carrier family 5 member 3)
- IFRD1 (interferon related developmental regulator 1)
- RPS24 (ribosomal protein S24)
- GNAS (GNAS complex locus)
- IFITM3 (interferon induced transmembrane protein 3)
- LGALS1 (galectin 1)
- TPT1 (tumor protein, translationally-controlled 1)
- VDAC1 (voltage dependent anion channel 1)
- CD63 (CD63 molecule)
- RPL30 (ribosomal protein L30)
- NPC1 (NPC intracellular cholesterol transporter 1)
- RPL23 (ribosomal protein L23)
- FMN1 (formin 1)
- ICAM1 (intercellular adhesion molecule 1)
- RNF19A (ring finger protein 19A, RBR E3 ubiquitin protein ligase)
- POLR2A (RNA polymerase II subunit A)
- HSP90B1 (heat shock protein 90 beta family member 1)
- ABL2 (ABL proto-oncogene 2, non-receptor tyrosine kinase)
- MBD5 (methyl-CpG binding domain protein 5)
- TNFRSF19 (TNF receptor superfamily member 19)
- PNPLA8 (patatin like domain 8, phospholipase A2)
- A2M (alpha-2-macroglobulin)
- SEMA4B (semaphorin 4B)
- CD59 (CD59 molecule (CD59 blood group))
- NLGN1 (neuroligin 1)
- NPAS2 (neuronal PAS domain protein 2)
- OXR1 (oxidation resistance 1)
- RPLP2 (ribosomal protein lateral stalk subunit P2)
- MCTP1 (multiple C2 and transmembrane domain containing 1)
- FUS (FUS DNA/RNA binding protein)
- WSB1 (WD repeat and SOCS box containing 1)
- RPS20 (ribosomal protein S20)
- HNRNPH1 (heterogeneous nuclear ribonucleoprotein H1)
- RPL34 (ribosomal protein L34)
- EIF1 (eukaryotic translation initiation factor 1)
- PARD3B (par-3 family cell polarity regulator beta)
- TAGLN2 (transgelin 2)
- MMP14 (matrix metallopeptidase 14)
- HSPA5 (heat shock protein family A (Hsp70) member 5)
- TBC1D22A (TBC1 domain family member 22A)
- PCNX1 (pecanex 1)
- RACK1 (receptor for activated C kinase 1)
- LDHA (lactate dehydrogenase A)
- IFITM1 (interferon induced transmembrane protein 1)
- IFI6 (interferon alpha inducible protein 6)
- DENND1A (DENN domain containing 1A)
- PFKFB4 (6-phosphofructo-2-kinase/fructose-2,6-biphosphatase 4)
- PLOD3 (procollagen-lysine,2-oxoglutarate 5-dioxygenase 3)
- NDRG1 (N-myc downstream regulated 1)
- RPS19 (ribosomal protein S19)
- ARL6IP1 (ARL6 interacting reticulophagy regulator 1)
- IFITM2 (interferon induced transmembrane protein 2)
- S100A9 (S100 calcium binding protein A9)
- RCAN1 (regulator of calcineurin 1)
- RPLP0 (ribosomal protein lateral stalk subunit P0)
- PCDH7 (protocadherin 7)
- RPL19 (ribosomal protein L19)
- MYL12A (myosin light chain 12A)
- FTL (ferritin light chain)
- PTCHD4 (patched domain containing 4)
- RPL31 (ribosomal protein L31)
- LMNA (lamin A/C)
- BACE2 (beta-secretase 2)
- RPS27A (ribosomal protein S27a)
- GNB2 (G protein subunit beta 2)
- TRIB1 (tribbles pseudokinase 1)
- RHOJ (ras homolog family member J)
- PAX3 (paired box 3)
- GNAI2 (G protein subunit alpha i2)
